Gene list: States Drive Outcomes Tcf21 GSE126131 1
Species: Homo sapiens
Database: Enrichr library RNAseq Automatic GEO Signatures Human
Study: GSE126131
Set type: genes differentially expressed between conditions of a GEO RNA-seq study

Up-regulated or higher (250):
ZNF281, EIF5A2, SH3PXD2B, KIAA1217, IGF1, ADAMTSL1, MMP2, RUNX2, RNF144A, TNFAIP6, CTHRC1, GARS1, LACC1, HAPLN3, RGS16, PYGL, TIMP3, CXCL14, FZD1, CHI3L1, P4HA1, ADAM12, GCNT1, FBLN2, TNFRSF19,
CHST11, JCHAIN, GOLM1, THBS2, RAB27A, HHIP, RPLP0P2, SERINC2, SNX10, HOXB2, SFRP2, MMD, SVEP1, FXYD5, OSTC, ALDH1B1, SPOCK1, PLAU, ARPC2, MMP11, GPX7, DNM1, TPBG, ZBED10P, DUSP2,
SLC2A5, ETV7, SECTM1, PSMB9, ALDH1L2, CSMD2, PTGR1, CTSB, CDCP1, MOXD1, GALNT1, FAM20A, SCN8A, TUBA1C, HLA-B, BMP1, KLF6, THY1, P4HA2, GPR176, SPATS2L, LIF, HLX, GREM1, NRBF2,
TNIP1, ELK3, LDB2, TPST2, STXBP5, SEMA3A, RAB31, CD109, CCDC80, MSC, DEPDC7, CCDC71L, MT2A, SMAD1, NTM, NDUFA12, CDR1, IL7R, NAV1, IGFL2, SH3BGRL2, CD82, HAS2, EMB, LRRC61,
TNFRSF6B, EHD4, GBP1, ALDH1A3, GLI3, VDR, ITGA5, ISM1, SALL4, MFAP2, TNC, S100A16, PLOD2, SULF1, FBXO32, PTX3, TANC2, S100A11, COL11A1, CYP1B1, RSAD2, DNAJC1, TENM3, CLIC4, ANPEP,
COLGALT1, TWIST1, MXRA5, TSPAN18, MARCKS, SSX2IP, KIF26B, APBA2, MAN1A1, CA12, PHACTR1, BTN3A3, TNFSF10, VCAM1, STK17B, RGS3, SFRP4, NUAK1, SERPINB8, VAV2, WIPF1, GOLGA5, GTF3A, PHLDB2, GJB2,
CTSK, S100A4, TUBB3, ALPK2, LGALS1, SEPTIN11, FN1, RUNX1, PDPN, CDK14, SLC7A6, IL1RAP, COLEC12, NNMT, RFLNA, ADAM19, PDE4D, FKBP11, C3orf80, IL18R1, LRRC15, ARL4C, EDARADD, LIMA1, CHN1,
ROR2, RGCC, PCDH7, GNPTAB, MICAL2, SMIM3, TUBA1A, EHD1, CAPG, PTGER3, POSTN, SNAI2, RAB27B, EGFL6, FAP, ANOS1, MAFB, ADD2, C2, SH3GLB1, KCTD11, SYT7, FGF1, CXCL8, ZDHHC9,
SLC16A3, PLPP4, MT1E, PLK2, LOX, ACSL1, PKM, EPSTI1, ADAMTS12, TMEM158, GBP3, DUSP1, MMP14, SQOR, S100A6, PRRX1, NXN, PAPLN, CXCL2, INHBA, SLC12A8, PDE4DIP, SPHK1, MAP4K4, RARB,
SNTB2, BCAR3, ECM1, ADAMTS2, CLMP, DOCK11, MYO1D, SH3BGRL3, PTER, SDC1, CD68, ANXA2, AHNAK2, BACE2, CYTH1, COPZ2, WDR41, RECQL, NTN1, LMO7, GPNMB, COL10A1, DRC11, SLC43A2, CERCAM

Down-regulated or lower (250):
CAVIN2, SLC8B1, PARD3B, SYNGR1, GSE1, GMPR, ARHGAP6, KDM3B, SLC16A14, CASC3, SLC40A1, EGFLAM, MEF2C, PBXIP1, RPH3AL, JADE3, KLHL23, SESN3, CRTC3, SNRPN, PRKACA, ITPR1, IL17RD, POLDIP3, AMHR2,
GREB1, DTX4, EFHC1, PEG3, ADCY3, WIPF3, RWDD4, TINAGL1, RPS7, PCDH18, ZNF275, ABLIM1, CACNA1H, SH3YL1, EPN2, SREBF2, ZNF626, TGFBR3, FYCO1, IPO8, ESR1, PARD3, CXXC4, STARD9, FAM169A,
GATM, ERCC6L2, KLHDC8A, MAOB, MATN2, NUDT3, IL6ST, DENND5B, P3H2, BMP3, CAMK1, CNR1, HEYL, UTRN, PPARA, SGCE, HADH, FMNL3, LGR4, SCN7A, FMNL2, HLF, VPS13D, MDN1, HPS5,
EZH1, MYO7A, LEPR, ZSWIM5, ALKAL2, ACACA, SLC4A8, SPTBN1, CBX5, ALDH5A1, WDR6, RFTN2, FAM13C, HERC1, SYNE2, CIRBP, SNX29P2, CA11, FZD4, PLCXD3, TACC1, IGSF11, FAT4, YAP1, CLIP4,
WWP1, NAP1L5, FGF12, ITGA9, PPP1R13B, SERPINA3, TTC8, ASTN1, TNXB, RBP1, SMAD9, MECP2, WFS1, EFHD1, CPED1, ARHGEF6, MTA3, GPRASP1, CCDC170, TFDP2, C8orf33, USP24, MAP2, UBXN8, RPS6KA2,
ESR2, EPS8, PRRT1, ACSS3, CD302, ARNT2, PGM5, PPP1R14A, FGFR4, TOR1AIP1, CTNNAL1, ZBTB20, FAM199X, TRPC4, FGD4, PLCE1, VLDLR, LRP6, SMAD3, PNMA1, WNK3, MCC, SYNPO2, ARID2, FOXL2NB,
NDRG2, SMARCD3, OLFML2A, TYRO3, RGS5, GSR, ANKRD6, C7, ADCY5, TCF21, GPRASP2, NR2C2, LAMA2, ENPP6, LGALSL, SCD5, CASTOR3P, UBR4, NCALD, TBC1D4, MYH11, ARB2A, BMP6, JAG1, AFF3,
INSR, PHKB, VSTM4, OSGIN2, RBMS3, SIGLEC16, NSG1, SSBP3, TMED4, FHL1, KIAA1671, SLC48A1, PITPNM3, ATP1A2, TCEAL1, WASF3, MLLT6, MINK1, CCDC3, AGFG2, SIMC1, PFKM, PPP2CB, JMY, GATA4,
CSRNP3, DMD, ZIM2, CDON, TCAF1, RAPGEF3, SCUBE1, CACHD1, PPM1L, HMBOX1, SMURF1, ZBTB44, APOLD1, MSI2, BBX, GGA2, NID1, NDNF, RESF1, SCARB1, ATRNL1, COL14A1, ARMCX4, FHL5, TRABD2A,
PARM1, BSDC1, STT3B, CHST3, PPP1R12B, EPB41L1, NTN4, PLCL1, TCEAL4, PTPN4, SLC23A2, SYTL4, PRXL2A, PRKAR2B, ZNF641, TSPAN5, FAM13A, SLCO3A1, KAZN, SIGLEC11, HSDL2, RFTN1, MANSC1, PEG10, TMTC1
